Organism: Homo sapiens
Source: Harmonizome dataset Carcinogenome Chemical Perturbation Carcinogenicity Signatures
Set type: small molecule perturbation
Association: gene-small molecule perturbation associations by differential expression of gene following small molecule perturbation
Measurement: gene expression by L1000 assay

Increased expression (100):
GFOD1, DDX42, RFNG, GPER1, PACSIN3, ANO10, ABCC5, E2F2, INPP4B, CEBPA, HOXA5, PPP1R13B, BACE2, HLA-DMA, MTHFD2, DNMT1, MAMLD1, PCK2, ATP11B, TRIB3, CYCS, IKBKE, BPHL, MYLK, DDIT4,
SNX7, ADAT1, ABHD4, MSRA, CCL2, ANKRD34C, SYNE2, KCNK1, TBC1D31, SULF1, MAGEC1, MLLT11, HMOX1, ABCB6, FCHO1, ECH1, SPACA1, GATA3, ZNF589, CRKL, MYO16, HTR1E, CDPF1, FIS1, PPARG,
SLC30A3, NSDHL, KRT24, TIAM1, DIAPH3, NFKBIA, GRIA4, PACC1, DGKI, BCO1, HEBP1, NUP133, MYBPH, CCNF, GRM6, CNKSR2, NMBR, CCDC92, SSPN, GFRA1, SLITRK2, PRICKLE3, CHN1, PYGL, PLA2G4B,
ADAM18, FOS, GPR22, TTC13, TXNRD1, MID2, LOC124907782, TMPRSS5, ANKRD55, LRAT, MAGIX, EXOC6B, TAS2R13, ALX3, ALAS1, GARRE1, FEZF2, BHLHE41, GRIN2B, IFFO1, MAGEA11, MINDY1, MAGEB3, SOCS2, IKZF2

Decreased expression (49):
- NGRN (neugrin, neurite outgrowth associated)
- DUSP6 (dual specificity phosphatase 6)
- MAPK13 (mitogen-activated protein kinase 13)
- ILK (integrin linked kinase)
- TLCD3A (TLC domain containing 3A)
- IER3 (immediate early response 3)
- INPP1 (inositol polyphosphate-1-phosphatase)
- LDHD (lactate dehydrogenase D)
- ZNF586 (zinc finger protein 586)
- ZMIZ1 (zinc finger MIZ-type containing 1)
- OXA1L (OXA1L mitochondrial inner membrane insertase)
- ZW10 (zw10 kinetochore protein)
- PKIG (cAMP-dependent protein kinase inhibitor gamma)
- KDM3A (lysine demethylase 3A)
- CDC20 (cell division cycle 20)
- S100A4 (S100 calcium binding protein A4)
- TOMM34 (translocase of outer mitochondrial membrane 34)
- DCK (deoxycytidine kinase)
- FOXO4 (forkhead box O4)
- VDAC1 (voltage dependent anion channel 1)
- POLR1D (RNA polymerase I and III subunit D)
- SLC35F2 (solute carrier family 35 member F2)
- NUP85 (nucleoporin 85)
- SLC2A6 (solute carrier family 2 member 6)
- USP6NL (USP6 N-terminal like)
- TXNDC9 (thioredoxin domain containing 9)
- ST6GALNAC2 (ST6 N-acetylgalactosaminide alpha-2,6-sialyltransferase 2)
- MVP (major vault protein)
- DRAP1 (DR1 associated protein 1)
- TNFRSF21 (TNF receptor superfamily member 21)
- CRK (CRK proto-oncogene, adaptor protein)
- CCNB2 (cyclin B2)
- ZNF274 (zinc finger protein 274)
- BDH1 (3-hydroxybutyrate dehydrogenase 1)
- ERO1A (endoplasmic reticulum oxidoreductase 1 alpha)
- GLRX (glutaredoxin)
- MRPS18A (mitochondrial ribosomal protein S18A)
- ATP1B1 (ATPase Na+/K+ transporting subunit beta 1)
- CDK1 (cyclin dependent kinase 1)
- PGAM4 (phosphoglycerate mutase family member 4)
- SYK (spleen associated tyrosine kinase)
- HMGA2 (high mobility group AT-hook 2)
- DERA (deoxyribose-phosphate aldolase)
- REEP5 (receptor accessory protein 5)
- TCTN1 (tectonic family member 1)
- EGF (epidermal growth factor)
- ZNHIT2 (zinc finger HIT-type containing 2)
- TUBB6 (tubulin beta 6 class V)
- PROS1 (protein S)

Gene set: CRCGN013_HEPG2_24H:D01
tretinoin 40.2 um perturbation at 24 h in HEPG2 (Carcinogenome)
